# FOXA2 KD DEC HUMAN GSE44875 RNASEQ UP

Organism: Homo sapiens
Source: ChEA3 benchmark signatures
Content: genes that go up after a single transcription factor is knocked out, knocked down or overexpressed (GEO study)

Genes (187):
DHFR, CRMP1, SLC2A1, MT-ND5, ITGB1, PHGDH, SEPHS1, PALM2AKAP2, HMGA1, MT-ATP6, LAMA5, MIXL1, EIF5A, LBR, TUBA1B, TUBB6, FLNA, PTPRG, ANOS1, MTATP6P1, TPM1, FAM157A, DDX21, POU5F1, SPRY4,
FDPS, LHX1, PDZD4, TENM4, IGFBP7, CCND1, SIPA1L2, NES, CAPRIN2, NAP1L1, DACT1, COL11A1, RPSA, CSRP1, FLNC, TGFB1, RAB31, PHC1, SPARC, THY1, ANXA1, P2RY1, GAPDH, MTRNR2L8, ENC1,
COL18A1, AZIN1, CCN2, VCL, ENO1, LDHA, RPL26, ACTN1, PSAT1, MACF1, PTK7, ACTB, POLE, MCAM, TNIK, EIF3C, TENM3, ALDOA, EIF3B, FKBP10, ADD2, MDN1, RPS2, ACTG1, PDPK1,
VCAN, SEPTIN6, EIF4G1, MT-CO2, GARS1, PTMA, PAICS, MT-CO3, TUBA1A, EOMES, TPM4, GPC4, APP, IARS1, TNC, IL17RD, HNRNPH1, MYH9, LDLR, RPS18, MAT2A, CREB3L2, RPS3, ACTN4, TRAM2,
MT-CYB, TRIO, ITGAV, PRKD3, SLIT2, HMGCS1, CCN1, TMSB4X, COTL1, PTGFRN, SPATS2L, HOOK1, PGK1, EEF1G, PCDH10, MCM4, RHOB, MEIS3P1, EEF1A1, B3GNT7, SERPINE1, MARS1, SCGB3A2, HHLA1, SEMA6A,
CD9, PFN1, RPL27, PRKDC, PEA15, ACTG2, NTS, TOP2A, CLU, IER3, DLG5, HSPD1, GABRP, DNMT3B, SERPINE2, FSTL1, VIM, HNRNPA1, NLGN4X, PGAM4, TUBB2B, DUSP6, RACK1, LRRC8A, MYL9,
MT-ND2, RRM2, SNRPN, RPL7, DDAH1, MTRNR2L12, CALD1, KPNB1, ARRB1, LRRK1, ZYX, DKK4, LPP, SLC4A7, RPL4, PKM, MT-ND1, SLC22A5, MAP1B, GAL, DST, JARID2, TFRC, NUCLEOLIN, CENPF,
TAGLN, CASP3, PLS3, CNTNAP2, PDGFB, YBX1, MPRIP, LRP8, FADS2, EEF2, FDFT1, RPLP0
